Cell-essential genes in 624-mel, CD8+ T cells
Homo sapiens, BioGRID ORCS

A two cell-type (2CT) CRISPR assay was carried out which consisted of human T cells as effectors and melanoma cells as targets in order to identify genes essential in tumours for the effector function of T cells (EFT).  This  2CT-CRISPR assay identified loss-of-function genes in Mel624 melanoma cells conferring resistance to T cell-mediated cytolysis. 554 genes  were identified at a false discovery rate (FDR) < 0.1%.   (Re-analysis of 2CT-CRISPR enrichment screen with genes ranked by their second most enriched sgRNA.)

Cells: 624-mel (Melanoma Cell Line)
Setup: T cell exposure, 12 Hours, CD8+ T cells
Phenotype: cell proliferation
Library: GECKO v2 (CRISPRn, knockout, Cas9)
Format: Pool, positive selection
Genes scored: 554
Analysis: Log2 Fold Change (L2FC)
Hit criterion: Score.2 (Second best guide score) > 0.5
Study: Patel SJ (2017), PMID 28783722

Hits (554):
HLA-A, B2M, MLANA, SOX10, MIR101-2, CD58, TAPBP, TAP2, TAF3, SRP54, MAD2L1, MIR548S, RNPS1, PSMB5, RPL10A, CRKL, APLNR, TAP1, COL17A1, RPL23, MIR1299, PLD3, RIPK1, SUPT6H, RPL38,
EEF2, KIF11, EQTN, RPL24, MIR654, MIPOL1, SEC61A1, TM4SF1, RBM18, NIPBL, TAF5, EPS15L1, KCNMA1, GABPA, AURKA, KHDRBS1, FAM86B1, VHL, PRPF40A, DNTTIP2, ASH2L, RTF1, ACTG1, CASP8, SRPRA,
FCHO2, SLC25A51, CFAP73, SLC1A7, PSMA6, FADD, MIR1268B, ZNF716, CMTM6, BANK1, FSHB, SCMH1, NUDT5, STAT1, RPL23A, COL23A1, RPL18A, ACY1, POU2F1, DRICH1, FAM47C, MIR1207, ABCC9, NHLRC3, ANKLE2,
KCNRG, CRTC3, RPL18, PMAIP1, NIP7, RPL9, CLPSL2, STK38, AHSP, MED19, GPX8, TCEAL7, ELP5, PSMB3, RPS10, CLECL1, MBTPS2, ARIH1, PPIP5K2, MED22, MIR3929, JAK1, MIR4489, MAU2, IFTAP,
ROM1, HNRNPAB, APH1A, DHRS4L2, RPTOR, SP1, MIR544B, LRTM2, MIR520A, IRF2, RAET1L, MIR4467, KANSL1L, MIR4503, INCENP, RAD1, SKA3, IFNA8, MIR6789, TSR1, ST18, SFTPA2, PTK7, LILRA3, SEMA6B,
GPN1, MSN, SMARCB1, RPL8, RPL15, FOXM1, INPP4B, KRTAP24-1, TAF8, OTC, TBP, VN1R1, WDR74, TCHHL1, RPL3, BRAF, NR4A3, CCP110, SYTL2, U2SURP, TAF7, NLGN3, WAC, MIR3925, USP10,
ARHGEF18, CENPF, SULT1A1, NOP53, NUP93, SPRY4, ELP4, MIR1910, VPS37D, PSORS1C1, CKMT1B, TRAK1, PROM2, PSMD14, LIMD1, ZNF430, GTF2H5, WDR33, EEF1B2, MICAL2, H2AC13, MIR4728, CETN1, OPCML, MIR3197,
MIR487A, RFPL4B, CNTD1, TXNL4A, DNASE1L3, UNC79, TPST2, MIR4484, MIR7114, MLEC, ZC3H12C, VPS8, MIR4665, NELFE, ACAD9, NCBP2, MAJIN, ANG, 100302165, JAK2, ZNF154, CHCHD7, ADGRL2, USP31, VPS26C,
STYXL1, TMEM134, RAD21, ATXN2L, PTPRQ, NFIC, RNF39, NELFB, IFNGR2, LUZP4, NID2, CDC7, H2BC17, EIF2S1, SLC23A3, MIR489, SRP19, AURKB, STK40, RPL35A, ADM5, PRG2, RPS29, FAM53B, LBR,
MPG, MIR4651, RPLP1, LDLRAD3, ATP6V0C, ZNF619, ADGRF5, EIF3L, ZBED8, FIP1L1, RNF146, TRIM23, PLA2G4B, SETD9, AATF, MYC, CENPC, PSMC2, B3GALT4, WWTR1, CALR, SCAMP2, C6orf52, TGIF2LX, RRAGA,
ZNF566, RPL7A, MIR6127, ZKSCAN2, MIR1236, HECTD2, ARID2, RECQL4, ERH, AP2S1, MIR410, ZNF519, MIR1303, SV2B, MLF1, KLF2, MIR4425, TNFSF9, TMEM230, MIR4538, RBIS, MIR153-1, LAMB1, RRP36, NIFK,
MIR657, SHISA4, RNF20, CDK20, CRTC1, MIR548E, FARSB, ITPR3, URI1, GTPBP3, MAP3K5, GRSF1, MIR4639, SPPL2C, SPAG1, CPSF4, RBBP5, 693151, BMP8A, MYF6, NR2F6, TMEM265, H1-1, ATXN7L2, SPATA2,
KPNA1, CDC73, TSLIG3B, SEC11C, FAM86C1P, HIVEP1, LIMA1, CAPN8, PTF1A, B3GAT3, BARHL2, NKX6-3, FSD1, KCNK5, H2BC7, KANSL1, ZNF433, ORM1, EIF4H, SLC5A9, GNL2, MIR320E, MIR4442, RPP25L, MIR877,
MIR6891, HCLS1, KRT37, KRTAP5-1, LILRA1, ELAVL1, TMED5, NAPG, SNRPE, MED16, PPP4C, GAS8-AS1, MPLKIP, C6orf136, CTBP1, RPL21, TTPAL, PICALM, RPLP0, WDR4, ERBIN, CDK3, CWC22, H2AZ1, TAF1L,
COG8, SPDEF, SMC3, CASP7, ADGRG4, FARSA, ZNF561, OS9, CAPZA3, RUNX1T1, ICAM1, NHLRC4, MYH9, ZFYVE28, CRCP, PHF1, RRS1, S100G, CYP4F11, APOBEC2, UBE2K, MRPL14, UCKL1, SQSTM1, OPRPN,
LRFN3, DYRK1A, APMAP, ZNF124, MUC1, BCORL1, MITF, SCD, MAT2B, UXS1, GPBP1L1, GNRH1, HLA-F, SUPT4H1, TEX35, CYP2A7, COCH, ZNF850, QARS1, PRDX1, MAP7D3, SRP9, CA9, OR51Q1, EVPL,
DPM2, CTNNA1, MED12, TAF1, F10, C5orf47, RPL22L1, MIR421, MLL4, LAMTOR5, C12orf56, MLYCD, TMC3, DHH, ATP5PF, CCKAR, TOR1AIP1, MIR3064, SEP9, YY1, CUL5, RPL34, FOXO3, APOO, NAA30,
TAPBPL, CCL24, TP53TG5, MIR378F, MIR7856, TIMP1, E2F1, MIR6516, CCL27, TLR5, ZNF728, LCE1A, TAFAZZIN, MED24, MYO1B, ZSCAN18, LINGO3, RPL13, FZD4, AMZ2, PRSS23, RPAP2, TRAF1, GLIPR1L2, HAPSTR1,
QKI, LAIR1, ZNF689, PSMC4, ODAD3, MAP4K2, OIP5, GMIP, ELOA, SELENOT, KANSL2, POU1F1, SLC4A7, TMEM209, SMARCA5, MCM10, FLCN, BUD23, CFDP1, RPS19, MED23, MAGEC3, TOMM6, MIR611, H2AC6,
PAM16, SYVN1, MADCAM1, PODN, ELP2, EIF3D, PRMT2, CLDN22, MIR4675, MIR1321, AVPR2, MIR3936, RARG, STX17, ATP6V1G3, SULT1E1, CENPQ, LYPD1, HOXC11, MIR4700, KRTAP23-1, ZNF415, SAMD15, TFRC, LEF1,
SOAT2, UQCC2, ALDH3B2, TNIK, STAM, MT1B, UBL5, OTOA, TARS1, ODC1, IARS1, CR2, IRAK3, CAPN11, DOK7, TCF24, SLC2A3, MIR1289-2, PCDHB7, OBSCN, OR52I2, TSTD2, SUGP2, ALG10B, CFAP92,
MIR328, RPL10, KIF20B, TMEM14C, PPARD, RGP1, TLR10, LMBR1L, HSD17B13, SULT1A3, RALGDS, CCNDBP1, ILRUN, CXXC1, TCAF1, SLC1A5, HGSNAT, BLCAP, CPSF7, SLC4A10, GPSM3, TBXAS1, SMIM29, ATP6V0E1, TOPAZ1,
DMAC1, NAT14, MIR4443, PRTN3
